Screen: Cell-essential genes in HT-29
Species: Homo sapiens
Database: BioGRID ORCS
Description: Genes with a Scaled Bayesian Factor (BF) greater than 0 were identified as fitness genes (hits) for this cell line in this CRISPR screen. The modified BAGEL analysis computed gene-level BFs by the sgRNAs by averaging them instead of summing them. A 5% FDR threshold was used.
Cells: HT-29 (Colonic Adenocarcinoma Cell Line)
Setup: Timecourse, 14 Days
Phenotype: cell proliferation
Library: Human CRISPR Library v.1.1 (CRISPRn, knockout, Cas9)
Format: Pool, negative selection
Genes scored: 17995
Analysis: BAGEL
Hit criterion: Score.1 (Bayes Factor) > 0.0
Study: Behan FM (2019), PMID 30971826

Hits (1937):
LCE1E WDR75 PPIL4 PSMC2 MFAP1 TRNT1 SUMO2 RPL21 CDC37 HNRNPK TRIAP1 RAD51 NUP93 CDT1 KLF5 RAB10 RPS2 SUPT5H RPS27A HINFP SRP19 CENPK RTF2 RPL27A MFN2
MCM3AP MARS1 VPS28 TICRR TANGO6 SCAP CDC7 SPOUT1 LSM7 EIF4A1 NIP7 ARL2 LSM3 HAUS4 DAD1 CIAO3 MYC ATP6V1C1 CENPA MED20 RIOK2 PES1 SF3B2 DDX54 SMC4
PTPN23 PLK4 COPS5 PFDN6 RRS1 GTF2E2 AARS1 XRCC6 DYNLRB1 CDC5L TUBGCP4 POLR3B MCM7 ELL UBTF NUP133 IPO13 IGBP1 YARS1 RRN3 POLR2C FAU SF3B4 NCBP2 PMPCB
RBX1 ATP6V1E1 RBMX RPS11 RCC1 PRPF4 GEMIN4 CRKL HEATR1 LSM2 CRNKL1 RPLP1 USP39 DYNC1I2 MIS12 H2BC3 ERCC3 PSMD2 ANAPC1 WDR33 KAT8 RPAP1 PKMYT1 CTDP1 NCBP1
NCAPG EIF3A RACGAP1 KIF18A XAB2 WEE1 VPS25 VCP UBL5 UBE2I UBA52 POLR1F TRIM37 TOP3A TOP2A THOC2 TBC1D3F SSU72 SS18L2 SRSF3 SRSF2 SRP54 SPC25 SPC24 SOD1
SNW1 SNRPG SNRPF SNRPE SNRPD3 SNRPD1 SNRPA1 SMU1 SF3B5 SF3B3 SF3B6 SF3A3 SF1 SEC61A1 SEC13 SCD SBDS SARS1 SACM1L RUVBL2 RSL24D1 RPSA RPS8 RPS7 RPS4X
RPS3 RPS29 RPS28 RPS23 RPS21 RPS20 RPS19 RPS18 RPS15A RPS15 RPS14 RPS12 RPL8 RPL7A RPL7 RPL6 RPL5 RPL37A RPL36A RPL36 RPL34 RPL32 RPL31 RPL30 RPL3
RPL26 RPL23A RPL23 RPL19 RPL18A RPL17 RPL15 RPL13 RPL11 RPA3 RHEB RGPD6 RANGAP1 RAN QARS1 PSMC4 PSMB6 PSMB4 PSMB3 PSMA6 PSMA3 PSMA2 PRPF8 PRPF38A PRPF31
PRPF19 PRMT1 PRELID1 PPWD1 PPP2CA PPIAL4G PPAN POLR2K POLR2F POLR2B POLR2A POLD1 PMF1 PLK1 PLGLB2 PHF5A PHB2 PHB1 PCYT1A PCNA PAFAH1B1 ORC6 NUTF2 NSF NPIPA5
NOP58 SNU13 NEDD8 NEDD1 NARS1 NAA50 MED6 MED11 MAK16 MAD2L1 LRR1 KIF23 KIF11 IPO11 INTS9 IMP3 IARS1 HSPA9 HMGCS1 H2BC15 H2BC7 HAUS1 GTPBP4 GSPT1 GPN2
GMPS GINS4 GINS2 GINS1 FAM86B1 ESPL1 ERH EIF4E EIF4A3 EIF3G EIF3F EIF2B2 EIF1AX EIF1 EEF2 EEF1A1 DTL DHDDS DDX56 DBR1 DARS1 CSNK1A1 CSE1L INTS11 CPSF3
COPB2 CENPM CDK1 CDC27 CDC23 CDC16 CCT8 CCT3 CCNK YJU2 BIRC5 BCL2L2-PABPN1 BANF1 AURKB ATP6V1A ATP6V0D1 ATP6V0C ATP2A2 AP2M1 ANAPC10 ACTR10 ABCE1 PUF60 RPS16 ALG2
TCP1 ACTL6A NUS1 COPS2 RINT1 DHPS TSG101 SNUPN VMP1 GGPS1 PSMB5 FBXW11 SART3 CARS1 DCTN6 EIF3B WBP11 GMPPB NOP16 RPS5 H3C13 COPB1 NSL1 DHX9 BRD4
POP1 TRAPPC1 MED14 MDN1 RPL12 PPIL2 BRF2 TSR2 MCM2 INTS6 TTC27 PSMC3 NUP85 ATR U2AF1 KIN TTI2 CHAF1B HNRNPL PSMD3 POLR2E FNTA SNRNP27 DCTN4 RACK1
ATP5F1A TAF6 GAK GTF2A2 CTNNB1 EFL1 PLRG1 WDR77 RRM1 LUC7L3 RBM17 CHAF1A COPS6 FIP1L1 NAT10 RCL1 PABPN1 OGT CCT4 SRSF7 PTDSS1 SPDL1 CHMP7 ECD BCAS2
PCID2 RBM25 PSMA1 DONSON EPRS1 GTF2E1 PMPCA H3C14 NIFK HAUS6 MED27 SAP30BP CDK9 EIF5A KRR1 WDR43 LAS1L CKAP5 DHFR RIC1 UPF2 NUP88 LSM5 RPL35A CAPZB
CCNA2 COPZ1 SUPT16H NSA2 NUBP1 DIMT1 DMAP1 ALG1 ZBTB35 VARS1 AQR SNAPC4 MED12 SLC25A3 ADSL TRAPPC8 DHX8 GTF3C1 POLR2G PSMD11 DKC1 PSMA7 NOP56 RPL10A NRDE2
EIF3D FARSB DDX39B NAA38 MCM5 RSL1D1 CHCHD4 UTP4 WDHD1 RRP7A SNRNP25 LTO1 XRN2 MED28 RBM14 KCMF1 ALG1L1P SEH1L CPSF2 UBR4 DDOST MED4 SNRPB NDE1 HSPA8
INTS2 ZBTB11 EXOSC4 ACTR2 PDCD7 PRPF38B EXOSC3 CHEK1 RPLP2 EIF2B5 KARS1 POLR3A PPAN-P2RY11 SSX4 EIF6 UBE2M ANKLE2 RFC5 CNOT3 CHMP2A HJURP RPLP0 DHX15 RNF20 POLR3H
VPS18 TRAPPC3 RPL7L1 THAP1 YRDC DNM2 HAUS7 POP5 GET3 TBCB WDR18 METAP1 RPA2 UFD1 NUF2 GOSR2 DHX37 POTEM INTS7 FDX2 LIN52 SUPT6H ATXN10 PNN LSM4
PCBP1 AFG3L2 PSMB2 GTF2B CFAP298 TPT1 PMF1-BGLAP RAD51C BCL2L1 TBCD PGD SRSF1 RPL24 SRSF11 SCFD1 RPL35 SMC2 ACO2 TUBGCP3 RIOK1 GRPEL1 CCND1 CWC22 BOP1 EIF2B4
USP5 HNRNPU NUP155 EXOSC7 TIMM13 FASN BUB3 ALYREF TINF2 PHAX U2AF2 BRF1 ELOB BYSL RPF2 SYMPK PRELID3B RABGGTB RABL2A DDX47 MAT2A RGP1 RPF1 UQCRFS1 HAUS5
MMS22L TSLIG1 STX4 POLR2L SPCS3 COPS8 LONP1 DDX21 PSMC1 DBF4 CENPE NDUFB7 PCBP2 CAD CDK11A SFPQ SNAPC2 TOMM22 LARS1 DUT HSPE1 HARS1 CINP EIF2S3 FCGR1BP
GRWD1 UTP15 BRIX1 PRMT5 UTP18 PRAMEF6 SNRNP200 PSMD4 DNMT1 TFIP11 CENPW RPA1 CSTF3 NOL9 MCM6 TCF7L2 EXOSC9 GPKOW TRAPPC2 TPX2 NAPA CDC26 POLD2 ABCB7 ATP6V1H
SAE1 NCAPH SNRNP35 GNL3 TUBGCP6 SNF8 DDX18 EFTUD2 TFRC BMS1 POLR2D CCT6A CDC20 MCM4 MED22 ISCU EIF3I SSRP1 SAMM50 CDK7 TNPO3 INTS4 CHMP6 PSMD12 DDX5
ARIH1 PRC1 EXOSC6 ARFRP1 POLR2I TXNL4A GARS1 CDC123 WDR82 CLP1 CDC45 RPS24 DTYMK NMT1 DDB1 CEBPZ POLR1H LSG1 KPNB1 WDR70 TRMT112 H2BC18 FBXO5 RPP38 AAMP
RARS1 UXT TOPBP1 SRBD1 ANAPC5 CLTC WDR3 GOLGA6A ANAPC2 RAC1 COPA CCT2 MBTPS1 FAM32A NAPG CCT7 POLR1C SIN3A PSMB7 SDAD1 EFR3A ATP6AP2 PRIM1 INTS15 AKIRIN2
SKP1 ELP5 ABT1 RPL14 UBAP1 TUBG1 HAUS8 TUBGCP2 RBM22 NUDT21 TAF1B FCF1 PDPK1 TUT1 SLU7 SDE2 CTCF LETM1 RPS9 RPS6 CENPN PWP2 FARSA SF3A1 HNRNPM
TIMELESS SNRPD2 CHERP ZRSR2 MTREX SF3A2 RPL18 RFC4 PSMD14 PSMC6 PSMB1 KANSL2 DYNC1H1 DDX20 ATP6V1G1 AHCTF1 RUVBL1 CTNNBL1 SLC4A7 NPAT ASPM RRP1 CPSF1 SETD1A SLC35B1
CDC6 SFSWAP RPL13A MIS18BP1 YKT6 DCTN2 UTP20 SOX9 STX18 ORC1 WARS1 GINS3 RNMT LTV1 MED31 CENPL RFC2 NMD3 EIF3H PSMA5 ALDOA VPS16 ITGAV MED23 RABGGTA
WDR7 ELP3 PREB THOC5 RRM2 DDX10 ADSS2 NPLOC4 POLR3E GUK1 NOTCH2NLA RBBP4 EIF2B3 OIP5 EIF3E ANAPC4 RBBP6 MAU2 MYBBP1A ALG11 YAE1 ZNF407 SRP68 PIK3CA NVL
CTR9 HAUS3 URB1 SLC39A7 ACIN1 UTP25 CLSPN PPP1CB RAE1 MCRS1 SNAPC3 WDR36 NRF1 SMG5 TIMM9 MRTO4 SMC1A PSMA4 ZBTB7A SEC61G CDC73 ISG20L2 EIF3CL HDAC3 ACTR3
EIF2S1 METAP2 PSMD13 HCFC1 VIRMA XRCC5 SAMD4B TRAPPC11 EXOSC2 H2BC4 IGF1R RPL28 PWP1 GPN1 INTS10 GTF2F2 NDUFA13 PPP1R11 AHCYL1 DCTN3 TARS1 BUD31 EIF1AD SPRTN XPO1
DDX41 KRTAP9-4 TTC1 KRTAP5-10 ELOC RRP12 POLA2 ATP6V1F RNPC3 NUP160 UFC1 RPS13 RPL4 POLE2 H2BC9 ATP6V1D POLR3C PPP1R10 URI1 DNAJC11 FNTB INCENP VPS53 TTI1 MBTPS2
ZNHIT2 WDR12 GGTLC2 ZPR1 EBNA1BP2 EXOSC8 SNRNP70 NOB1 HNRNPA2B1 NDUFC2 PAM16 APC DDX24 MEPCE YBX1 ELP4 RPL27 FECH GTF2A1 SYS1 GFER CUL3 NPM1 HNRNPC MAX
BCLAF1 GNL2 COPG1 ATP6V0B ACTR6 MED9 DSN1 H2AC17 PNO1 UBA2 ARCN1 NDUFC2-KCTD14 NOL8 TUBA1C HAUS2 AP2S1 MPHOSPH10 GPS1 TAF1 RPL22 MT1E HTATSF1 CRCP TRRAP CLNS1A
PTBP1 NOL6 SNAPC1 POLR3K PELP1 RBM19 SRRT TEX10 SNAP23 NOL10 TIMM44 EIF2S2 GEMIN5 MTBP POLRMT ZC3H8 NGDN GTF2H2C UTP6 PTPA ATP5PF ATP6AP1 DAP3 DNAJA3 SBNO1
POLE ABCF1 YY1 SUDS3 SDHC MYBL2 MAGOH U2SURP LCE2A THOC3 GTF3C4 YARS2 SYF2 USPL1 COX17 EIF3M NDUFA3 UROD TMA16 XRN1 SNRPB2 LCE1A PKN2 POLR2H TUBA1B
PSMD6 STXBP3 SENP6 DHX16 RRP9 NHP2 NDUFB9 PPP1R15B TONSL DCTN5 GBF1 MZT1 RBM39 TSEN2 POLR3F ZBTB17 INTS8 DHFR2 CENPC ZNF335 PFDN2 MIS18A ARPC4 NLE1 SMARCA5
EIF5AL1 RMI1 POLR1A MRPL34 TAF1C CCNH CSNK2B NRBP1 PGGT1B TAF7 TMEM242 FAM50A KRTAP5-6 SINHCAF NOC2L KANSL3 TPR MTHFD1 BUD23 HSP90B1 CCT5 EIF5 LCE1F PSMD7 SLC39A10
EIF4G2 MRPS21 ATP5MG TOMM70 ILF2 RAB6A TSR1 RFC3 OGDH MRGBP DPH3 PPP4C RTEL1 KRT86 NUP205 SMG7 SMG1 H2BC13 RNF113A TRAPPC5 ATP5PB CNOT9 KIF14 CYCS NOPCHAP1
KRTAP4-11 PSMD1 PDE12 TERF1 E4F1 NOP14 ASH2L UBE2C RPAIN METTL14 IFITM3 VPS54 ICE1 PYURF RBBP5 POP7 ELP1 MRPS22 NUDC INTS3 COPS4 RPP14 MVK CPSF6 QRSL1
INO80 ETF1 SART1 LCE2C SAP18 LSM11 DNAJC17 RRP15 GPATCH1 HMGCR ERCC2 SGO1 WTAP PISD AFG2B NDUFA11 SKA1 TMA7 ZNF830 SON NCAPD2 SLC7A6OS PCF11 LEMD2 WDR46
TXN ATP1A1 UTP11 RBMXL1 RPS10 UBA1 ZCCHC9 YAP1 NDUFS8 POLA1 MED18 INTS1 CTPS1 RPL38 RBM10 THOC1 DHX36 TUBB ZMYND8 UMPS TIMM10 CYB5R4 WDR5 WDR25 COPE
PRPF6 SDHB MASTL MCMBP MCM10 KRTAP4-2 TTC7A TAF10 BRAT1 ATP5F1D CIT ISY1 ATP2B1 VPS35 MCTS1 POLD3 TOP1 TRIB1 NOM1 EIF3J RBM8A MCM3 H2AC6 SUGP1 OXA1L
EIF2B1 NBPF4 KRTAP9-6 TYMS NUMA1 UBE2N SNRPC THG1L UPF1 DDX59 ARMC7 BANP BRD8 NDUFS2 OTOP1 PNMA6A CACTIN MED30 FBL ORC4 PRR13 SKA2 PRPF40A FSAF1 BRAF
TUBGCP5 CHKA TOMM40 AFG2A EXOSC5 ADAR PSG2 PAK1IP1 ZNF207 MED29 ISYNA1 IDI1 PFAS NAA20 CEP192 UBB EXOC3 ARGLU1 ANLN TAF12 SEM1 CHORDC1 ACTR1A TELO2 TIPRL
PNPT1 KRTAP5-11 UQCRC2 IARS2 TTK MED24 PDRG1 LYRM4 RPP21 GET1 NDUFA8 KRTAP21-1 HSPA13 LIMS3 NFYC NBAS TBL3 ZNG1A NAA10 GNL3L RNGTT RHOA YEATS4 NDC1 TTC4
TGS1 COX6B1 PTTG1 NAA15 BDP1 DOHH CCDC174 FTSJ3 ATRIP DDX23 GEMIN2 NOP53 LCE2B USP37 ORC5 CCDC86 ESS2 EIF3C MRPL17 GTF2H2 MRPL43 FDPS VCY RGPD2 ETFRF1
ATP5PD PFDN5 BNIP1 NOL7 RBM42 HEATR3 ATP5F1C EXOC1 DNM1L C12orf75 MBTD1 ATP5PO BUD13 CIAO2B INTS5 H2BC6 HCCS PRPF39 ID2 CENPH OPA1 GEMIN7 RTF1 GPN3 NDUFA9
RUMY4 DDX3X FARS2 GTF2F1 RBMX2 DDX46 KRTAP5-1 GFPT1 WNK1 MTOR RMP64 VPS13D RPN2 USP17L5 TRMT5 NOL12 ACTR8 LRPPRC AURKA CDK6 MED7 PNISR DLST PAXBP1 MED21
TRPM7 PPP1R7 ARPC3 COX7C BTF3 POP4 UQCRC1 PPP2R1A GTF3C2 SRSF6 USP8 FCGR1A MED17 NDOR1 NOP10 NUP153 DDX27 TFAM SMC5 NKAP CELSR2 NIPBL TOR1AIP2 TMEM258 ZNG1C
SEC63 SRPRA MBD3 MAGEA2 URM1 PPP1R8 TAF1A ATAD2 ARPC2 MRPS14 MTFMT YTHDC1 TRIM49D1 SMC6 HSPA5 STIL USP36 H2BC11 COP1 SLC13A2 POTEJ MRPL38 USE1 RASA4 PRAMEF5
H2BC21 POLR1E DNTTIP2 GAR1 MRPL9 H2AC15 CIAPIN1 SRCAP MRPL41 IMMT SPDYE1 RPP40 ARHGEF35 IL9R COXFA4 CEP97 ACTG1 SLBP LCE2D KRTAP4-8 CHD4 729574 NUP54 MRPL55 SASS6
INTS12 NDUFS1 VHL PRPS1 PRAC1 YPEL5 PA2G4 MRPL4 RNASEK SETD2 KRTAP4-7 CDCA8 PSMG3 PTK2 SLC38A2 NUDT4 ECT2 CSTF1 NUP214 MRPS28 IK MRPS35 BAZ1B ORC3 UTP14A
PRPF18 WDR24 ING3 HMGA1 PPP6C LGALS9 OSBPL9 COX5A MT1B BARD1 GGTLC1 CLEC18A PRPF3 SF3B1 RTTN KANSL1 H2BC8 OSBP MRPS25 HNRNPA1 GPHRA UFL1 KRT8 MRPS34 MRPL35
AIRIM MRPS17 SRRM1 COG3 EIF3K MTX2 ZNF85 STK40 TMEM183A RRAGA TIMM29 CRCT1 DEFB103B SMG6 PSMG4 TTF1 SMC3 ELP6 HMGB3 AIFM1 LLPH NOL11 PDE4DIP ATP5F1B H2AC20
NDC80 MRPS2 RPE PRCC CAB39 MRPL53 KAT5 DDX11 ACLY POU2F1 TEFM ANAPC11 TMEM126B GFM1 POLR1D CD3D ARL1 TADA2B PAF1 ELAC2 COX6A1 MVD MRGPRX3 ADH5 PPP2R2A
SUPV3L1 RFT1 MRPL37 CCDC144NL PPP1R12A HNF1B UFM1 PCYOX1L CEP350 EXOC5 RPP30 MAEA MARS2 MPHOSPH6 GLE1 LRRC71 RIMBP3B SUPT4H1 GNG11 H3C15 NDUFB8 MAGED4 PDCD11 EIF3L EXTL3
NAA25 POU5F1 MED26 NUDCD3 EIF4G1 XCL1 NMNAT1 CENPI ITGB5 FMC1-LUC7L2 LGALS9C MRPL24 KRT81 NUCLEOLIN COX18 COX6C ST3GAL1 MRPL58 IMP4 RHOQ CDC40 H2AC12 TCERG1 NUP50 PGAM1
YWHAZ UBE2H DNAJB6 RNPS1 SUCLA2 HIKESHI SSX2 ANKHD1-EIF4EBP3 BPTF ZCCHC7 NCAPH2 RABIF CENPT NISCH RBM47 EGR2 VDAC1 MRPL28 AKR1B15 GEMIN8 SLC25A5 TARDBP ZNF519 PFN1 H2AC18
WDR74 KDM5C MRPS10 CAMLG RPS25 CCNC RBBP8 RAP1B CMC1 CRIPTO SOD2 ZNF236 RNF40 CDK5 HIGD2A PTCD3 ZNF492 NAA30 PCNT MRPL21 TLN1 TAFAZZIN TAMM41 PYROXD1 MECOM
NFYB PROCA1 STARD7 NUP43 MSTO1 CTU1 ALDH9A1 EEF1B2 OCIAD1 CMPK1 SCG5 COA5 RAB34 CRLS1 RPAP2 RDM1 PPIE PIAS1 ZNF431 SRFBP1 NDUFB4 TUBD1 DROSHA VRK1 TAF1D
CCAR1 H3-4 CTAG1B SCGB1C1 H2AC7 ESF1 TBCE DDA1 LSM6 RTRAF KRTAP10-4 MRPL14 CKS2 CADM4 VPS52 PLA2G4B PPARG NDUFA6 GOT2 TBCC SCYL3 COX5B MYL12A ACACA DIS3
URB2 NOP9 FAM91A1 YME1L1 SLC2A1 KNL1 CXADR MED16 ZMYM2 IRAK4 ZNHIT6 TUBG2 MRPL44 STT3A HUWE1 ALG14 WAPL MPZL2 GEMIN6 NCOA4 TIPIN DRD5 CPSF4 MT1A SSB
NASP METTL17 GPR20 TCP11X2 MOCS3 MRPL51 PTMS UBA6 WBP1 FOXA2 KRTAP19-6 RICTOR MED10 USP10 MRPL10 MT1H EMC3 USP7 HRK SURF6 NELFA RPAP3 SAFB TADA3 TAS2R10
DMRTC1 PAQR6 PKM VEZT F8A3 UQCRQ TMED10 CCP110 IFNL2 GPHRB H3C11 DHX30 MPV17L2 FKBPL ITIH3 COX8A MRPS12 MTIF2 PELO ADAT3 ZC3H11A MAD2L1BP MRPS31 GLIPR1 SPRR2G
PPA1 ATP5MGL GTF3C3 TUBB4B MRPS16 GART H2AJ BCS1L CHCHD2 FKBP1A YWHAE AK6 TEX19 H3C4 BRPF1 ADCY8 RBSN MARK2 IGLON5 WDR48 EIF5B NDUFV1 PPP1CA TP53RK MALL
DR1 UPK3BL1 GADD45GIP1 NELFCD MYH9 NUP107 RPL37 ENTREP1 MICOS10 NECTIN4 CYFIP1 FPGS SVBP RTCB DHODH UBE2S ELP2 LSM12 DUXA NDUFS5 TFDP1 ACTB MRPS18A GPR34 SRP9
MTO1 SYT15 CENATAC KRTAP5-5 EPOP PRP4K TMEM11 NCAPD3 ISCA2 MRPL11 TRAPPC13 RPN1 AK4 GABPA BACC1 IRS1 RGPD1 NHERF4 NDUFAF4 WDR55 POLR1B CEACAM6 PSG5 AUP1 DENR
NFYA CIAO2A WDR93 ITM2B CNOT2 UBA3 SREBF1 OSTC ETS2 MRPL16 TIMMDC1 H2AC14 GZMA ZC3H4 UBE2NL MRPL50 MRPL57 COQ2 EIF1AY NDUFC1 RPRD2 NDUFA5 RAMAC LIAS AK2
MRPS33 POLR3D COX11 CCDC59 DDX60L PSMC5 CYP27B1 TLK2 TRIM61 HEMK2 PPIA OSBPL8 TIMM22 ENY2 LAMB4 PPP4R2 UTP3 ITPR2 ZNF644 NDUFS7 NFE2L3 LCE5A ZNF468 ESCO2 TFB2M
TSEN34 DNAJC8 TRMT10C TIGD4 RNF168 LIN9 DGCR8 DIDO1 PRAMEF1 SARS2 NAA35 TM2D1 THAP5 TBX1 AP1G1 MRPL23 SLC12A7 NFU1 TUBA3D ZNF501 EPM2AIP1 HAP1 C2orf76 LIMS1 INHBE
ECSIT TBP PHF20 MAGEA9 TCAF1 AGR2 MRPL47 STAG2 UBE2V1 LYRM7 DUSP12 SERP1 DET1 NAF1 TOMM20 IPO7 MED8 PPAT RHCE RAD17 SSX5 NFS1 HES1 ARMC10 FDXR
CYC1 VMA12 CDH1 ILF3 ACTR3C TBXAS1 PGAM4 WAC HPCAL1 POTEG CHMP4B LDHA CABIN1 LIG3 MED13 THOC7 ZNF681 PLAC9 MRPL46 HYCC2 CCDC12 ATIC ZNF98 WDR59 EPCAM
UQCRB ISCA1 UTP23 KCNJ3 ACAP2 PPIL1 ZNF148 MLST8 SPMIP10 PRKACG ZNF559 SPCS2 GATB EEF1G KBTBD2 AARS2 PDCD2 ARHGEF5 RMP24 FIBCD1 MAGEA12 NPEPPS MRPL3 BMP8B NDUFB5
GSTCD ZWINT RNF207 PLG MPPE1 EIF4H DDX55 PITPNB H2BC17 C1D UBC ARMC5 RAD21 CDCA2 INTS14 HIRA POTEE H2AC16 PAPOLA ZNF486 KRTAP4-6 HNRNPA1L2 ICAM5 OSBPL11 POMP
IMPDH2 CKAP2 TIMCC HBS1L EWSR1 NUFIP1 TARS2 NCAPG2 COA3 PABPC1L2B TSC22D2 SLC9B1
